# Venlafaxine

Organism: Homo sapiens
Source: Enrichr library LINCS L1000 Chem Pert Consensus Sigs
Set type: genes differentially expressed after treatment with a drug or compound
Resource: https://maayanlab.cloud/sigcom-lincs/#/Download

Up-regulated or higher (246):
ABHD5, ADAM28, ADAT1, ADM, AK4, AKR7A2, ALAS2, ALB, ALDH3B2, ALDOB, ALG5, ANO10, ANPEP, ANXA6, APOLD1, ARG1, ARMCX6, ATAD2, ATF3, ATG3, ATP10B, AURKB, BBOX1, BCL2A1, BIRC5,
BPI, BUB1, CA2, CADPS2, CASP1, CASP2, CAST, CCL20, CCNA2, CCND1, CCNF, CD200, CDC20, CDCA3, CDCA4, CDK14, CDKN3, CEACAM1, CEACAM8, CENPE, CGGBP1, CHIT1, CHL1, CLC, CLEC11A,
CMC2, CPE, CRABP2, CRISP3, CSPG5, CSRP2, CTTN, CXCL1, CXCL12, CXCL2, CXCL3, CXCL5, CXCL6, CXCL8, CYTL1, DCTPP1, DDX21, DEFA4, DEFB1, DEPDC1, DHRS9, DLGAP5, DUOX2, EAF2, EBAG9,
EBP, EGR2, EGR3, EIF5A, EMC8, EMP2, ESR1, FABP4, FABP5, FABP7, FAIM, FCGBP, FMO1, FZD3, GATM, GCA, GINS2, GJA1, GNAI3, GOLT1B, GPM6B, GREM1, HAT1, HBB, HBD,
HEY1, HMGB2, HMGCS2, HMGN1, HMMR, HNRNPL, HPRT1, HSBP1, HSD11B2, ICAM3, IER3, IGFBP5, IMPA2, IMPDH2, IVNS1ABP, KCNJ15, KIFC1, KLHL23, KRT1, KYNU, LAPTM4B, LCN2, LMNB1, LMO2, LSM5,
MAGEA1, MAGEA3, MAGEA6, MAL, MAPK13, MARCKS, MARCKSL1, MATN2, MCM2, MCM5, MCTS1, MDK, MKI67, MMP12, MMP9, MPHOSPH6, MRPS33, MRTO4, MT1F, NCALD, NDC80, NHERF1, NMD3, NMU, NOLC1,
NPIPB3, NPTX1, NQO1, NREP, NRN1, NUP37, NUSAP1, OIP5, OLFM4, PAH, PAICS, PCSK1, PDZK1, PDZK1IP1, PF4, PHLDA1, PI3, PIMREG, PITPNC1, PLAT, PLK1, PLP1, PMEL, PMP2, PNN,
PODXL, POLE2, PPBP, PPID, PRDX2, PRG2, PRIM1, PROM1, PRR7, PSMA7, PSMD10, PSMD6, PTTG1, PUF60, RAB20, RAN, RBP1, RCAN1, RELN, RGCC, RIDA, RIOX2, RMDN1, RNASEH2A, RNF167,
RPA3, RPL26L1, RPP40, S100A12, S100A7, S100A8, S100A9, S100B, S100P, SATB2, SCG3, SELENOP, SERPINB3, SERPINB4, SERPINB6, SERPINI1, SKAP2, SLC2A10, SLC4A1, SLC6A14, SNCA, SNRPD1, SNRPG, SORD, SOX9,
SPAG5, SPC25, SPINK1, SPINK5, SSR3, STK10, TACC3, TCN1, TFF1, TFF3, TMEM45A, TPBG, TRAPPC2L, TUBA4A, TYRP1, UBE2C, UGT2B28, USP10, VPS35, VRK1, XRCC5

Down-regulated or lower (247):
TUT7 IRS2 BASP1 SFRP4 CHRDL1 AMIGO2 RIN2 PLTP ASPN AMACR EPS8L2 GADD45A SPINT2 FASN HSD17B12 CXCL13 FBLN2 KRT7 AP2A2 NR3C1 EFR3A IFI27 BAD APLP2 TNPO1
SPATA20 IKZF1 ELK3 CCNG2 RPRD2 NPY RABAC1 BTBD2 LGR5 RCBTB2 PEG10 S100A10 SLC16A4 ECM2 BICC1 SACM1L UBR2 IGFBP2 MYO6 LGALS3BP IGFBP6 DPT JAG1 LIMCH1 MN1
TPD52L1 MYBPC1 OPLAH CXCL9 ADIPOQ CCDC92 TLE4 RGS2 ALDH1A1 TACC2 PLAAT4 SCGB1A1 NUPR1 PRKAR2B NPTN KLK3 PFKM IL13RA2 CD81 VPS4B ABCA1 KLK2 SC5D DPYD MRPS2
LARP6 PDE10A ENTPD4 MEOX2 BIK AZI2 CDK19 PELI1 LDOC1 DSE PTPN11 DCN CIDEC CD151 EPS15 CD9 RBCK1 CKM FBLN1 KRT18 NAPA AKAP12 INPP5A WIF1 PLA2G2A
NOTCH1 XAF1 TARP CFD COMP ABCA8 ITGA8 FHL1 ACSL1 RNH1 GOLM1 PIK3C2A COL14A1 ACVR1B NEK7 EXT1 AEBP1 TNFSF10 SLC7A8 ZFP36 MSMB TOX SYBU IRF9 GRK5
DAPK1 LTBP4 PLD3 HGF DES PDE4DIP GSPT2 HLA-DQA1 DEGS1 SOAT1 TPPP3 CPM MAOA RFX5 KRT15 ATP2B1 SPOCK1 UGDH NKX3-1 HAVCR1 CCN3 CTSD OPTN NSMAF DEPP1
ANGEL2 GNA11 PDGFRA YPEL5 APOBEC3G ST6GALNAC5 TSPYL5 CYP1B1 SERPING1 SLC35D1 SERINC5 IFI44L NR1H2 AK1 AGR2 PCSK5 GPNMB TPSB2 EFEMP1 ALDH2 TOR1AIP1 TCTA FABP6 ADA PRKCI
KDM5D EIF1AY STK26 PMP22 AOC3 PTGIS RAB11FIP2 PSAP COL9A2 CHIC2 ABCC4 CANT1 E2F2 PLEKHM1 DOCK4 INHBA PNMA8A PROCR IL32 C1QA RIMS3 RGS5 SOCS1 EMP3 MFAP5
PRKCZ EMP1 TPSAB1 CHI3L2 SCPEP1 ADH1B DPYSL2 ADCY7 CILP HACD1 SCN3A MAP3K7CL RRS1 SFTPB GPX4 TLR4 ZDHHC11 TRIM22 THBS4 SERPINF1 TPM2 ACADVL STAT6 OAT SYNE1
MXRA7 CSRP1 RP2 ITGBL1 KCTD9 CCL8 PNKP RNF19B TSC22D1 WASHC4 PLAAT3 RRAS FGD6 SORBS2 SLC26A2 GLS CELF2 CD46 APOD NNMT DSTN PKD2
